Organism: Homo sapiens
Source: CM4AI KOLF21J CRISPRi Gene Perturbation Atlas, Harmonizome

Up-regulated genes (249):
ABCC3 ABHD17A ACSBG2 ADAM10 ADGRA1 ALOX15B ALPK2 AMIGO3 AMOTL1 ANGPTL8 ANKRD29 ANKRD7 AOC1 ARF5 ARFIP2 ARL9 ASAH2 ASB11 ATOH7 ATOSB ATP1A1 AURKAIP1 AURKC B4GALNT1 B4GALT4
BCL2L15 BHLHA15 BHLHA9 BLNK C10orf105 C11orf87 C7orf57 C9 CARD16 CARD19 CBLIF CCDC122 CCNB3 CCR9 CD19 CD22 CERCAM CHST5 CLEC4G CMTM2 COX7A2L CPHXL CRTAP CSDC2 CST11
CXCL2 CYP1B1 CYP2A13 DENND6B DEXI DISP3 DPEP2 DPP4 DSG3 DTD1 DTHD1 DUSP9 DYNLT1 EDN2 EFCAB12 ELFN2 EPHX1 EPN3 ERFE ESD ESPNL EXOSC10 FAM228A FAM241A FBLN7
FKBP1B FOXD4 FOXG1 FOXN2 FOXP3 FOXP4 FOXS1 G0S2 GALNT9 GATA2 GBA1 GBA3 GMNC GNA12 GNRH1 GPR149 GPR22 GPRASP3 GRAMD2A GTF2A1L GUCY2F H2BW1 HACD3 HCN3 HES1
HHEX HK3 HSPA2 HSPB9 IFI35 IL17RD IL6 ILDR1 INHBE IQCF1 IQUB ITM2A KCNA2 KCNE4 KCNJ8 KIF19 KLF4 KLK14 KLK15 KMO KRT17 KRT81 LAMC1 LDHC LEF1
LEP LITAFD LOC124903233 LOXL4 LPAR5 LRIT3 LRRC43 LRRC72 LY86 LYVE1 MAP2K2 MCTS1 MFGE8 MICOS10 MIP MKRN2 MMP13 MMP20 MOK MRPL43 MUC5B MYOC MYOT NBPF20 NDUFS5
NEK8 NFAM1 NFIX NIBAN3 NIM1K NKX3-1 NPIPA8 NPIPB8 NPSR1 NR1D1 NUDT18 NUDT19 NUTM2F OC90 OIT3 OR11H4 OR56A4 OR8D4 P2RY13 PCDHGB2 PCDHGC4 PECAM1 PENK PGA5 PKHD1L1
PLA2G10 PLA2G2C PLIN4 POTEJ POU2AF1 PPIF PPP1R3C PROM2 PRRT3 PRSS33 PRSS35 PRSS54 PRSS55 PTGS1 PTPRO QSOX2 RAMP3 RBM24 RCN2 RFPL2 RIMKLB RNF115 ROBO4 ROPN1B RPL23
RPS19 RPS27 RTL5 S100B S1PR1 SEZ6L SHBG SHE SHLD2 SIRAL2 SIRPB2 SIT1 SLC40A1 SLITRK6 SMCO1 SNRNP48 SOX1 SPATA45 SPMIP11 SUSD2 TAS2R1 TBC1D3L TBXA2R TBXT TDRD9
TEX46 TLL2 TMEM200B TMEM235 TMEM255B TMEM31 TMOD4 TNFSF13B TOR1A TP53I11 TRIM31 TSNAXIP1 TSPAN1 UGT2B17 VRK1 WDR64 WEE1 WNT16 ZFHX3 ZMAT2 ZNF441 ZNF541 ZNF593OS ZNF703

Silenced gene: STPG3
